# oxolamine-3344

Organism: Homo sapiens
Source: Harmonizome dataset CMAP Signatures of Differentially Expressed Genes for Small Molecules
Set type: small molecule perturbation
Association: gene-small molecule associations by differential expression of gene following small molecule perturbation
Measurement: gene expression by microarray

Increased expression (99):
EMCN TBX6 PILRA CACNG1 GGA3 SHOX2 DUSP4 PDE1C GABRR2 ZC3H7B PGAP3 C8A STX7 NEUROD1 GTPBP1 MSR1 ELSPBP1 MARK2 ERCC2 DMXL2 GNAT2 GNAO1 BMP2 TM4SF1 ATP6V0A1
AHSP DPF1 NUDT7 EXD3 TESMIN HMOX1 BTN3A1 SH3PXD2A FRY ITGB3 HIPK3 ERI3 PTPRCAP ADGRA2 IGHG1 CSF1R WTAP CDKN2A NR4A2 ZNF423 MAPRE3 RPL13P5 CDH11 PLP1 MUC5AC
NF1 TBXT GLYR1 RAB3IL1 PRKACA HIPK2 FLJ42627 ALDOB MAPK14 SLC1A4 AKR1C1 CES3 RAB6B OGA CASP8 MYCL IRF2BP1 HEMK1 TRIM68 FHL1 AJAP1 OSGIN1 DLK2 CYP4F11 BLZF1
RUNX1 XYLB ID4 THBS1 SDC2 COA1 ZNF589 LTBP4 FNDC3A SPHK2 MAK RB1 AKR1C3 SLC7A11 NDRG2 ASAP3 PYY PRKCI RNF19A MOBP RAB33A KDM4B NAA80 NDOR1

Decreased expression (99):
- ALS2CL (ALS2 C-terminal like)
- ANKFY1 (ankyrin repeat and FYVE domain containing 1)
- APLP1 (amyloid beta precursor like protein 1)
- C10orf95 (chromosome 10 open reading frame 95)
- C6orf47 (chromosome 6 open reading frame 47)
- CACNA1H (calcium voltage-gated channel subunit alpha1 H)
- CASP3 (caspase 3)
- CD82 (CD82 molecule)
- CDK20 (cyclin dependent kinase 20)
- COX6A2 (cytochrome c oxidase subunit 6A2)
- CRY2 (cryptochrome circadian regulator 2)
- CUZD1 (CUB and zona pellucida like domains 1)
- CWF19L1 (CWF19 like cell cycle control factor 1)
- CYP17A1 (cytochrome P450 family 17 subfamily A member 1)
- CYP26A1 (cytochrome P450 family 26 subfamily A member 1)
- CYP4F12 (cytochrome P450 family 4 subfamily F member 12)
- DCBLD2 (discoidin, CUB and LCCL domain containing 2)
- DIXDC1 (DIX domain containing 1)
- DVL1 (dishevelled segment polarity protein 1)
- EHHADH (enoyl-CoA hydratase and 3-hydroxyacyl CoA dehydrogenase)
- ENO3 (enolase 3)
- ETAA1 (ETAA1 activator of ATR kinase)
- FAM186A (family with sequence similarity 186 member A)
- FBXL6 (F-box and leucine rich repeat protein 6)
- FBXO2 (F-box protein 2)
- FER (FER tyrosine kinase)
- FGL1 (fibrinogen like 1)
- FLJ22184
- FOCAD (focadhesin)
- FOXK2 (forkhead box K2)
- GALT (galactose-1-phosphate uridylyltransferase)
- GFI1 (growth factor independent 1 transcriptional repressor)
- GNG13 (G protein subunit gamma 13)
- HCAR3 (hydroxycarboxylic acid receptor 3)
- HPS6 (HPS6 biogenesis of lysosomal organelles complex 2 subunit 3)
- IFI35 (interferon induced protein 35)
- IL1RAPL2 (interleukin 1 receptor accessory protein like 2)
- IL22 (interleukin 22)
- KIAA0319L (KIAA0319 like)
- KLK5 (kallikrein related peptidase 5)
- LCP1 (lymphocyte cytosolic protein 1)
- LOC390998
- LPXN (leupaxin)
- LRP2 (LDL receptor related protein 2)
- LRRC20 (leucine rich repeat containing 20)
- MTA2 (metastasis associated 1 family member 2)
- MYOZ3 (myozenin 3)
- NLRX1 (NLR family member X1)
- NOL12 (nucleolar protein 12)
- NPM3 (nucleophosmin/nucleoplasmin 3)
- NPTX1 (neuronal pentraxin 1)
- NPY1R (neuropeptide Y receptor Y1)
- NPY5R (neuropeptide Y receptor Y5)
- OPA3 (outer mitochondrial membrane lipid metabolism regulator OPA3)
- OSMR (oncostatin M receptor)
- PCDHB8 (protocadherin beta 8)
- PLA2G4C (phospholipase A2 group IVC)
- PLD2 (phospholipase D2)
- PPP2R3B (protein phosphatase 2 regulatory subunit B''beta)
- PRPH (peripherin)
- RAB30 (RAB30, member RAS oncogene family)
- RAC3 (Rac family small GTPase 3)
- RAD54L2 (RAD54 like 2)
- RCBTB2 (RCC1 and BTB domain containing protein 2)
- RGP1 (RGP1 partner of RAB6A GEF complex)
- RNF126P1 (ring finger protein 126 pseudogene 1)
- ROM1 (retinal outer segment membrane protein 1)
- RPGR (retinitis pigmentosa GTPase regulator)
- RPL10L (ribosomal protein L10 like)
- SEMA4A (semaphorin 4A)
- SEMA4D (semaphorin 4D)
- SH3TC1 (SH3 domain and tetratricopeptide repeats 1)
- SLC12A6 (solute carrier family 12 member 6)
- SMARCD1 (SWI/SNF related BAF chromatin remodeling complex subunit D1)
- SNAI2 (snail family transcriptional repressor 2)
- SPATA2L (spermatogenesis associated 2 like)
- SPSB1 (splA/ryanodine receptor domain and SOCS box containing 1)
- STRA6 (signaling receptor and transporter of retinol STRA6)
- SUPT5H (SPT5 homolog, DSIF elongation factor subunit)
- SYBU (syntabulin)
- TBC1D2 (TBC1 domain family member 2)
- TH (tyrosine hydroxylase)
- THRB (thyroid hormone receptor beta)
- TRNAU1AP (tRNA selenocysteine 1 associated protein 1)
- TRPV1 (transient receptor potential cation channel subfamily V member 1)
- TTLL1 (TTL family tubulin polyglutamylase complex subunit L1)
- USP27X (ubiquitin specific peptidase 27 X-linked)
- VAV1 (vav guanine nucleotide exchange factor 1)
- VIPR1 (vasoactive intestinal peptide receptor 1)
- VPS39 (VPS39 subunit of HOPS complex)
- VPS9D1 (VPS9 domain containing 1)
- XDH (xanthine dehydrogenase)
- ZBTB39 (zinc finger and BTB domain containing 39)
- ZBTB48 (zinc finger and BTB domain containing 48)
- ZNF358 (zinc finger protein 358)
- ZNF442 (zinc finger protein 442)
- ZNF446 (zinc finger protein 446)
- ZNF574 (zinc finger protein 574)
- ZNF606 (zinc finger protein 606)
